Gene list: AC-53-HJ29_0.01uM
Species: Homo sapiens
Database: Harmonizome dataset NIBR DRUG-seq U2OS MoA Box Gene Expression Profiles
Description: Dose=0.01uM, Cilengitide, Integrin binder;Integrin alphavbeta5 Antagonists;Integrin alphavbeta3 (Vitronectin) Antagonists targeting ITGAV, ITGB3, ITGB5, ITGA6 (Novartis, 176873)
Link: https://pubchem.ncbi.nlm.nih.gov/compound/176873
Set type: drug perturbation
Association: gene-drug perturbation associations by differential expression of gene following drug perturbation
Measurement: gene expression by RNA-seq

Increased expression (3):
- RPS9 (ribosomal protein S9)
- RPL31 (ribosomal protein L31)
- UBA52 (ubiquitin A-52 residue ribosomal protein fusion product 1)
